Organism: Homo sapiens
Source: Enrichr library Disease Perturbations from GEO
Set type: genes differentially expressed in disease samples or models against controls
Resource: http://www.ncbi.nlm.nih.gov/geo/

Up-regulated or higher (232):
PXMP2, NPIPB5, SLC44A5, GSG1L, RPS11, VRTN, IL34, CYP4F8, PPAN, H1-2, KRT19, RPL38, SOX15, PRKACG, THRSP, TOMM22, RCOR2, CHST8, TNFRSF13B, SSC4D, CES1P1, LOC100510678, PLIN4, LOC100291393, GP1BB,
PLIN1, TRIM17, ACTA2-AS1, ARHGEF19, GPR162, SEC14L4, ACSBG1, PLA2G4F, TLCD3B, S100A9, KANK3, SMG1P2, ADAMTSL2, AWAT1, H2BC9, GDAP1L1, RARRES1, TCHH, DUX4L7, MIR770, PMS2P9, ADIPOQ, SMG1P3, FLNC, LCN2,
VASP, NDUFS6, CISD1, ADGRD2, C19orf48P, B4GALT2, CNN1, PLA2G7, COPG2IT1, LDAF1, LOC100289641, ACOT2, COPG1, GLDC, PDE6A, LOC100132874, SPRED3, VSTM2L, FABP4, LOC284837, DNAJB8, KIR2DL3, NBAT1, HLA-DRB4, PCK1,
ZSWIM9, ALOX15B, DNASE1L2, FADS1, PEG3-AS1, FOXC1, CTAGE8, SLC29A4, H2BC12L, FKSG49, PCDHA10, SLC43A2, ARMC6, JSRP1, LAMTOR4, LOC100293211, FAR2, DLG4, ARRDC1-AS1, CUX2, CLEC10A, COX7A1, HAO2, TOMM40, IFI6,
GSTT1, TNFRSF12A, TIGD5, TP53TG5, MEST, LINC00482, TMEM91, MOGAT1, ACLY, TMEM151A, BST2, LOC100190986, MVD, ADIRF, CIDEA, AVP, EEF1D, B9D2, HRCT1, ACSM3, CYP11B2, ANKRD20A9P, CTAGE9, PTMAP5, NUPR1,
RNF167, YJU2, IGF1, DUX1, IQCC, TIMP4, LINGO1, HMGCS1, LINC01348, QSOX1, KIAA0894, HDAC10, SNAPC2, PMVK, TMEM97, SERPINB6, NUTM2B, PSD, LOC100507273, TM7SF2, OSGIN1, LRG1, ANGPTL4, PM20D1, SCGB3A1,
CYP21A2, DUOXA2, LOC157860, ZNF205, SNRNP35, CNIH2, IGFALS, S100A8, EMD, ELOVL3, FOXD4, CYP1A1, DCXR, LOC100506395, PSAPL1, G0S2, APOC4, ACAA2, BBC3, H2AC18, LOC100272216, APOC1, APOL2, NECTIN4, LOC403323,
KRT17, CERS4, LOC100133315, LOC149401, IL7R, WNT7B, LOC100510640, LOC494150, STAC3, LOC100289333, LTB4R2, TRARG1, ALDH16A1, NDUFS8, TMEM238, C1orf122, RPN1, MIF4GD, GPT2, CYB5R2, LOC100508591, RSPH10B2, LCN1, ACTA1, FUZ,
FOLR1, MALAT1, TTTY14, HMX1, CCL2, MLXIPL, NOXA1, MT-ND6, ACTL8, TCF15, YBX1P2, FAAP24, ETFB, TXN, KLK6, TMEFF2, H2BC6, LOC730098, GIGYF1, RNF151, SRSF6, TRAPPC5, GAL, ADCK5, FAM110D,
SCD, UQCC3, PCP4, ZNF646, CELF3, RASAL3, FLJ38668

Down-regulated or lower (368):
ABCA11P, ABCB10, ADGRD1, AGT, AKR1B10, ALG10B, ALKAL2, ANGPTL1, ANKRD13C, ANKRD20A2P, ANKRD29, ANKRD46, ANLN, ANP32E, ANXA3, APELA, APOBEC3B, ARL13B, ARL6, ARRDC3, ASPN, ATF1, ATP8B4, AUH, B3GLCT,
BBS12, BCLAF3, BTBD2, BTBD3, BTC, BUB1B, C12orf43, C12orf75, C1D, C3orf52, CASP14, CASP7, CCBE1, CCN4, CCNA2, CD55, CDC42EP5, CDH13, CDKN2AIP, CDKN3, CEP76, CETN3, CHD1, CHL1, CHUK,
CLCA4, CMTR2, CNEP1R1, CNGA1, CNTN3, COL21A1, COL6A5, COLEC12, COMMD8, COMP, CORIN, CORO2B, CP, CRISP3, CRISPLD1, CRNKL1, CWC22, CXCL10, CXCL9, CYS1, DBF4, DCK, DCPH1, DEK, DEPDC7,
DIRAS3, DLGAP5, DNM3OS, DPP4, E2F8, EFCAB7, EGFL6, EN1, ENPP4, ENPP5, EP300, EPB41L3, EPDR1, EREG, ERV3-2, ETNK1, FAM174A, FAM221A, FAP, FAT4, FBXL4, FCGR3B, FNDC1, FPGT, FSCN1,
FZD6, GAN, GBP3, GCA, GCH1, GINS1, GIPC2, GLRB, GMCL1, GMFB, GNA13, GNPDA2, GON7, GORAB, GPR160, GRAMD1C, GSPT2, GSTT2, GZMK, HACE1, HEATR5A, HHEX, HLA-DQB1, HLA-DRB3, HMCN1,
HMMR, HOMER2, HOXD8, HSPA13, HYLS1, IGSF10, IL15, IL18, IL2RG, IL33, IMPA1, INTS13, INTU, KBTBD6, KCNS3, KCTD3, KDM1B, KIF11, KLHL13, KLHL8, KLRA1P, KLRB1, KPNA5, KRT33B, KRT34,
KRT78, KRTAP1-1, KRTAP1-3, KRTAP1-5, KRTAP17-1, KRTAP19-1, KRTAP2-1, KRTAP4-1, KRTAP4-12, KRTAP4-3, KRTAP4-4, KRTAP4-7, KRTAP4-9, KRTAP9-3, KRTAP9-4, KRTAP9-8, KRTAP9-9, LACTB2, LAMP3, LCORL, LENG8, LEPR, LGR5, LINC01003, LINC01560,
LMAN1, LNPK, LOC100129406, LOC100130476, LOC100287497, LOC100505971, LOC100506748, LOC100506948, LOC100507455, LOC100507486, LOC101927027, LOC101927151, LOC285835, LOC389831, LOC439911, LOC653602, LOC729680, LOX, LRIF1, LRRC2, LRRC32, LRRCC1, LRRK2, LUM, LVRN,
LYSMD3, MAB21L3, MAD2L1, MAMDC2, MAN1A1, MAP4K3, MAP7D2, MAPK1IP1L, MASTL, MATCAP2, MBIP, MCTP1, MED21, MEIS3P1, METTL4, MFAP2, MFAP4, MICU3, MID1IP1, MITD1, MMRN1, MNDA, MSANTD2, MSMB, NAP1L2,
NAP1L3, NAT1, NECTIN3, NEK4, NELL2, NFXL1, NIPSNAP3A, NNT-AS1, NUF2, NUP35, NXT2, OGFRL1, OGN, OMD, OTUD6B, PALM, PAQR3, PBK, PCDHB10, PCDHB14, PCDHB16, PCDHB4, PELI2, PEX12, PHF12,
PIBF1, PIP4P2, PKD2, PLEKHG1, PLGLA, PLGLB1, PLPPR4, PLSCR4, POC1B, POSTN, PPIP5K2, PPM1D, PRG4, PRKG2, PRMT3, PRMT6, PRRG1, PRSS12, PRTFDC1, PTGFR, PTPN20, PTX3, RAB33B, RAP1GAP2, RAPGEF4,
RASA4, RB1CC1, RENBP, RGS22, RMI1, RNASE7, RNF180, RPAP3, RRM2, RUMY4, SACS, SAXO6, SCOC, SENP7, SERPINB2, SERPINB3, SERPINI1, SGCG, SGO2, SGPP1, SHPRH, SLC17A7, SLC18B1, SLC1A6, SLC25A32,
SLC25A43, SLC35G2, SLC38A6, SLC39A10, SLC6A9, SLITRK4, SMAD7, SMIM30, SNX16, SPAG1, SPDL1, SPIN4, SPINK7, STAM, STEAP1, STEAP2, STMN2, SUSD5, SWT1, TCEAL7, TCEAL9, TCIM, TDRD6, TEKT4P2, THAP10,
TMA16, TMED7, TMEM170B, TMEM178A, TMEM200A, TMEM255A, TMEM267, TNFAIP6, TOGARAM1, TRPC1, TSPAN13, TSPYL4, TTC7B, TTC8, TTK, UBD, UBL3, UBLCP1, USP32P2, USP53, VAMP2, VGLL3, VIT, VPS37A, WDR47,
WNT16, WRN, XAB2, YOD1, YTHDF3, ZBTB41, ZFP3, ZFPM2, ZNF184, ZNF267, ZNF322P1, ZNF423, ZNF571, ZNF654, ZNF658, ZNF684, ZNG1F, ZSCAN16

Gene set: allergic contact dermatitis DOID-3042 human GSE6281 sample 926
Study: GSE6281
